# GSE218580_1_v_0_fentanyl_mouse

Organism: Mus musculus (genes given as human orthologs)
Source: Harmonizome dataset RummaGEO Drug Perturbation Signatures
Set type: drug perturbation
Association: gene-drug perturbation associations by differential expression of gene following drug perturbation
Measurement: gene expression by RNA-seq

control vp biol rep ventral pallidum sex male bulk rpl22ha aav rg cre ribotag mouse line vs medial dorsal thalamus projecting vp biol rep ventral pallidum sex male mdt proj rpl22ha aav rg cre ribotag mouse line (RummaGEO, )

Increased expression (609):
AARD ABCA5 ABCF3 ABCG4 ABTB3 ACACA ACE ACHE ACLY ACOT7 ACSS2 ACTR10 ADAM11 ADAM22 ADAMTS2 ADCY6 ADCY7 ADGRA1 ADGRG1 ADGRL3 ADPRH AGGF1 AGO2 AHI1 AK5
AKAP6 ALOX15B AMBRA1 ANAPC2 ANKRD24 ANKRD34B AP1B1 AP2A2 AP2B1 AP3B2 APBB1 APLP2 ARAF ARHGAP26 ARHGAP36 ARL10 ARL4C ARMCX2 ARMCX4 ASB4 ASPSCR1 ASTN2 ATE1 ATP2B3 ATP6V0A1
ATP6V1A ATP6V1B2 ATP9A ATXN2 B3GALNT1 B4GALNT4 B4GAT1 BAG2 BAIAP3 BASP1 BBS4 BCL9 BEAN1 BEX2 BLCAP BSCL2 C2CD4C C4orf33 CACNA1G CACNG2 CADM3 CADPS2 CALB2 CALCR CAMK2D
CAMK2N2 CAMKMT CAMTA1 CAND1 CASKIN1 CC2D1A CCKAR CCT7 CD200 CDH13 CDH8 CDIP1 CDK14 CDK18 CDS2 CELF6 CELSR3 CEP131 CERT1 CFAP144 CFAP251 CGN CHD3 CHD5 CHD8
CHL1 CHODL CITED1 CLASRP CLCN5 CLCN6 CLSTN3 CMIP CMTM4 CNKSR3 CNNM1 CNTN1 CNTNAP3 CNTNAP4 COL4A2 COPS5 CPEB3 CPSF1 CRACD CREBL2 CREG2 CRH CSDE1 CSMD2 CSRNP3
CTBP2 CTIF CTNNA2 CTPS2 CXXC4 CYB561 CYGB CYP19A1 DAAM1 DCAF5 DCBLD2 DCTN1 DDX24 DENND5B DENND6B DGCR2 DGKK DGKQ DHCR24 DISP2 DLK1 DLX1 DLX2 DNAH1 DNAJB2
DNAJC21 DNAJC6 DNER DNM1 DPYSL2 DPYSL5 DRC8 DSCAM DST DTD2 DTX1 DUSP26 DYNC1I1 DYNC1LI1 DYNC2H1 DZANK1 EBF1 ECEL1 EDIL3 EFNB3 EIF4G1 EIF4G3 ELAC1 ELAVL2 ELAVL4
ELP2 EMC1 EML2 ENPP5 EPB41L4A EPB41L4B EPM2AIP1 ERI3 ERICH3 ESRRG ETV1 EVI5L FADS3 FAIM2 FAM185A FANK1 FBN1 FBXL2 FHOD3 FKBP4 FNBP1L FNDC9 FRMPD3 FUBP1 FXYD6
G6PC3 GAA GABBR2 GABRA3 GABRA5 GABRB1 GABRG1 GAD1 GAD2 GALNT14 GALNT16 GALNT17 GAP43 GARNL3 GBA2 GBF1 GCN1 GDI1 GFRA2 GLG1 GLRA2 GLRA3 GLS GNAS GNAZ
GNG2 GNL3L GOLGA7B GPC3 GPR101 GPR161 GPR68 GPRASP1 GPRASP2 GRB10 GRHPR GRIA4 GRIK1 GRIK3 GRIN1 GRIN2D GRM8 GRSF1 HAP1 HDAC11 HECTD4 HERC3 HJURP HK1 HM13
HS6ST2 HSF4 HSP90AA1 HSP90AB1 HSP90B1 HSPA4 HSPA5 HTR7 HYOU1 IDS IGSF8 IMMT IMPACT IMPDH2 INAFM1 INPP5F INPP5J INSYN2B IPCEF1 IQCK ISYNA1 ITGA3 JAG2 KCNC2 KCNC4
KCNH2 KCNJ9 KCNK12 KCNK9 KCNMB4 KHDRBS2 KHK KIAA1217 KIDINS220 KIF1A KIF21A KIF26B KIF3A KIF5A KIF5C KIFAP3 KIFC3 KLHDC10 KLHDC2 KLHDC8B KNDC1 KPNA6 KRT18 L1CAM LMTK3
LNX1 LOC728392 LONRF2 LORICRIN LPIN2 LRP1B LRPPRC LRSAM1 LY6H MACF1 MADD MAEA MAGED1 MAGEE1 MAGEE2 MAGEL2 MAP2 MAP2K7 MAP4 MAP6 MAPT MAST1 MBOAT7 MCCC2 MEAF6
MEGF8 METTL26 MFSD6 MIB2 MINAR1 MNT MRAP2 MTA3 MTCH1 MTFP1 MTSS1 N4BP2 NACAD NALCN NALF1 NAP1L3 NCAM1 NCKIPSD NCOR2 NDFIP1 NDN NECTIN1 NELFCD NELL1 NEXMIF
NIPAL3 NISCH NKX2-1 NMBR NNAT NPY2R NRIP2 NRSN2 NRXN2 NRXN3 NSF NSFL1C NYAP1 NYNRIN OCRL OGFOD1 OGT OLFM2 OPCML OPRL1 OPTN OSBPL2 OXR1 PABPC1L2B PAFAH1B1
PAFAH1B3 PAK1 PAK3 PCDH17 PCDH18 PCDH19 PCDH20 PCDH7 PCSK1N PDXP PEG10 PFKM PGM2L1 PGRMC1 PIGK PIP5K1B PJA1 PKP4 PLCB4 PLCXD2 PLS3 PLXNC1 PNCK PNMA2 PNMA3
PNMA8A PNMA8B PODXL2 POMGNT2 POU6F2 PPFIA2 PPIP5K1 PPM1E PPP1R26 PPP1R3F PPRC1 PREPL PRKACA PRKAR1A PRKAR1B PRKAR2A PRMT7 PROKR2 PRR32 PRR36 PSD2 PSMD1 PSPC1 PTGDS PTOV1
PTPRN PTPRU PVALB RAB27B RAB36 RAB3C RAB3GAP2 RAB9B RAC3 RANGAP1 RAP1GAP2 RASGRF1 RBFOX2 RESP18 RET RGS10 RGS17 RHBDD2 RIMS3 RIMS4 RNF216 RPN1 RPS6KA6 RRAGB RSPH4A
RSPH9 RTL5 RTN3 RUFY2 RUSC2 RUSF1 RWDD2A SCAI SCAMP5 SCG2 SCML4 SEC22C SEC24D SEMA4F SEMA5A SERPINF1 SERPINI1 SEZ6L SEZ6L2 SGSM1 SLC18A1 SLC22A17 SLC24A3 SLC25A12 SLC25A22
SLC27A2 SLC29A2 SLC32A1 SLC35G2 SLC38A1 SLC38A9 SLC5A5 SLC6A17 SLC6A7 SLC7A3 SLC8A1 SLCO4C1 SLIT2 SLIT3 SMARCC2 SMYD3 SNRK SNX32 SOBP SORCS3 SPATS2L SPHKAP SPOCK1 SPOCK2 SPRYD3
SQSTM1 SRRM4 ST8SIA5 STARD4 STOML1 STRIP1 SUGP2 SUSD2 SV2A SVEP1 SYNGR3 SYP SYT11 SYT13 SYT4 SYT9 TAF1 TAF1A TATDN3 TBC1D22B TBC1D9 TCAF1 TCEAL1 TCTN2 TDRD5
TECR TENM1 TENM2 TENM3 TFRC TH THRB TKT TMEFF2 TMEM108 TMEM130 TMEM132C TMEM145 TMEM150C TMEM179 TMEM215 TMEM255A TMEM59L TMX4 TOLLIP TOX2 TP53BP1 TPPP3 TRAPPC14 TRHR
TRIM32 TRIM66 TRO TRPC4 TSPAN33 TSPYL2 TSPYL4 TTC14 TTC3 TUB TUBA1B TUBB TUBB2A TXNL1 TXNRD3 UBA2 UBAP2 UBE2O UBFD1 UBR4 UCHL1 UNC5D UPP2 UQCRC2 URM1
USP11 USP14 USP29 USP51 USP9X VAT1L VPS13C VPS37D VPS45 VSNL1 VWA5B1 WDR6 WEE1 WHRN WIPI2 WNK3 XKR8 YWHAB YWHAG YWHAH YWHAQ ZBTB16 ZCCHC12 ZCCHC18 ZDBF2
ZDHHC22 ZER1 ZFP57 ZFR2 ZIC2 ZMAT1 ZMAT4 ZMYND10 ZWINT

Decreased expression (859):
ABCA1, ABHD17C, ABHD2, ABI2, ACAP1, ACOT12, ACSBG2, ACSM4, ACVR1C, ADAM2, ADAM7, ADCY10, ADCY5, ADGRE1, ADORA1, ADORA2A, ADRA2C, ADRB1, AEBP1, AFAP1L2, AFF1, AFTPH, AJUBA, AKT2, ALKAL2,
ANGPTL3, ANKDD1B, ANKLE1, ANKRD22, ANKRD33B, ANKRD65, ANKRD66, ANXA2, ANXA3, ANXA4, APCDD1, APH1A, APOBEC3H, APOF, AQP2, AQP4, AREL1, ARG2, ARHGAP18, ARHGAP29, ARHGAP32, ARHGEF2, ARHGEF3, ARID5A, ARK2N,
ARPC2, ARPP19, ASIC3, ASPG, ATF1, ATP2B1, ATP6V0A2, ATP6V1E2, ATP8B4, ATXN1, AURKC, AVPI1, AXDND1, AXL, AZGP1, AZIN1, B4GALNT3, BAAT, BACE2, BAHD1, BAZ1A, BCL2L14, BKGD, BMP7, BMX,
BNIP2, BRINP1, BSN, C1orf105, C1QA, C1QB, C1QTNF12, C20orf141, C4orf36, C5, C5orf15, C9orf43, CA9, CACNA2D1, CACNB4, CADM2, CADM4, CALM1, CALM2, CALML3, CAMK2A, CAMK2B, CAMK2N1, CAMKK2, CAPN12,
CAPZA2, CARNMT1, CASQ2, CAVIN1, CCDC172, CCDC188, CCDC69, CCDC88B, CCDC90B, CCL22, CCM2, CCN1, CCND1, CCND2, CCNG1, CCNG2, CCR7, CCSAP, CD109, CD151, CD22, CD226, CD244, CD34, CD4,
CD5L, CD63, CD96, CDC40, CDC42BPG, CDC42EP5, CDC42SE1, CDC42SE2, CDH9, CDK19, CDK6, CDKN1A, CDO1, CEBPD, CEBPG, CENPB, CENPK, CEP20, CH25H, CHCHD3, CHMP3, CHN1, CHN2, CHRDL1, CHST2,
CHTOP, CIMIP3, CITED4, CKB, CLDN15, CLIC1, CLIP4, CLN8, CNGB3, CNIH4, CNKSR1, CNN3, CNOT6, COL5A3, COPS7B, COQ10B, CPLANE2, CPN1, CPPED1, CPVL, CPZ, CRACDL, CROT, CSNK1A1, CTLA4,
CTSB, CTSC, CTSD, CTSL, CX3CL1, CXCL14, CXCL9, CXCR5, CYB5R3, CYLC1, CYLD, CYP27B1, CYRIA, CYRIB, DAB1, DCAF12, DCAF4, DCST2, DDAH2, DDR2, DDX21, DEK, DEPDC1, DGKH, DHH,
DHRS1, DHRS7, DHX16, DIO2, DKK3, DLG1, DLGAP4, DNAH12, DRC11L, DRD1, DRD2, DRD4, DTX3L, DUOX2, DUSP13A, DUSP18, DUSP5, DUSP6, E2F1, E2F4, EDEM1, EEF1A1, EFEMP1, EFEMP2, EFNB2,
EGLN1, EGR1, EGR3, EIF2AK2, EIF4G2, ELOVL5, EMX1, EMX2, ENC1, ENTPD1, ENTREP3, EPB41, EPB42, EPCAM, EPHX1, EPHX3, EPO, ERF, ERLIN1, ETS1, ETV6, EXOC4, FAM163B, FAM178B, FAM187A,
FBXO32, FCER1G, FCGR1A, FCGRT, FFAR2, FFAR3, FGF16, FGF2, FGFRL1, FLRT2, FMNL2, FMR1, FOLR2, FOSL2, FOXS1, FSCN1, FSTL1, FSTL4, FTL, FXYD1, FYB2, FZR1, GABRD, GABRR1, GADD45B,
GATA3, GCH1, GCNT2, GDF15, GFAP, GFOD1, GFPT2, GGTA1, GJB5, GLMP, GNB5, GNG7, GP2, GPHA2, GPR143, GPR15, GPR26, GPR31, GPR88, GPRIN3, GRIN2A, GSAP, GSR, GSX2, GTF2H3,
GUCY1A1, GUCY1B1, GZMB, H3-3A, H3-4, H3C13, H6PD, HAO1, HAPLN1, HAPSTR1, HAS2, HBEGF, HCLS1, HEATR3, HEATR4, HES3, HEY1, HIP1R, HIPK4, HMGB4, HMGN1, HMOX1, HOMER1, HOXA1, HOXB3,
HPCA, HRC, HS6ST1, HSPB3, HSPB8, HTR2A, HTRA1, HVCN1, HYAL1, HYCC1, ICAM1, ICAM2, ICOS, ID1, IER5, IER5L, IFRD2, IGF2BP1, IGF2BP2, IGFBP2, IKZF5, IL12B, IL21, IL25, IL27,
ILF2, ILK, ILRUN, INF2, INHBA, INKA2, INPP5A, IRAG2, IRF7, IRF9, ISLR2, ITGA6, ITGAV, ITPR1, JAK2, JCAD, JCHAIN, KANK3, KAT2B, KATNA1, KBTBD12, KBTBD13, KCNA5, KCND2, KCNH1,
KCNH3, KCNIP3, KCNJ2, KCNJ4, KCNQ3, KCTD1, KCTD19, KDELR1, KDM7A, KIAA1191, KIF2C, KLC3, KLF3, KLF9, KLK7, KLK8, KLRK1, KRT10, KRT12, KRT20, KRT23, KRT9, LACTB, LAPTM4A, LARGE2,
LBX2, LGALS1, LGALS3, LGALS9, LIMD2, LIN7C, LMO4, LONP1, LOXL4, LPAR5, LRAT, LRG1, LRP4, LRPAP1, LRRC10B, LRRC57, LRRC69, LRRC7, LRRC75A, LRRD1, LRTM2, LSM14B, LTA, LTBR, LUZP2,
LY6D, LY6K, LZTS1, MAB21L3, MALL, MAP1LC3B, MAPK1, MARK2, MATN1, MBD2, MBTD1, MCL1, MCM7, MCOLN2, MCUR1, MDFIC2, MDM2, MEF2C, MERTK, METTL9, MFAP3L, MFAP5, MGLL, MICAL1, MIDN,
MKI67, MKNK2, MLANA, MLLT10, MLLT6, MMP14, MMRN2, MPC1, MPP3, MPV17L, MPZ, MRPS6, MSN, MSR1, MXRA8, MYBPC1, MYBPC3, MYD88, MYLK2, MYO1B, MYO7B, MYOM2, NAB2, NAPRT, NCAN,
NCAPG, NCKAP1, NDFIP2, NDST1, NEDD1, NEDD4L, NEK6, NES, NEXN, NFATC1, NGEF, NIN, NIPA2, NKX1-2, NKX3-1, NOS2, NPW, NPY1R, NR5A1, NRAS, NRP2, NRROS, NTNG2, NUCKS1, NUGGC,
NUS1, NUTF2, NXPE2, OGFR, OPN1SW, OSBPL5, OSBPL8, OSGIN1, OSMR, OSTF1, OSTM1, OSTN, OTOG, OTULINL, OXCT1, P4HA3, PAK6, PAMR1, PARP10, PARP14, PARP9, PBXIP1, PCARE, PCP4, PCP4L1,
PCSK2, PDE10A, PDE2A, PDE8B, PDP1, PDPN, PELI2, PGC, PHACTR1, PHLDA1, PHOX2A, PHYHIP, PIK3AP1, PIK3C2G, PITPNC1, PITPNM2, PLA2G10, PLAC8L1, PLAGL2, PLCB1, PLEKHG6, PLG, PLK2, PLK5, PLXND1,
PMAIP1, PMEPA1, PNO1, PNPLA3, PNRC2, PODNL1, POLE3, PON2, POU4F3, PPP1CA, PPP1R14D, PPP1R15A, PPP1R1B, PPP1R2, PPP2R5A, PPP3CA, PPP3R1, PPP6R1, PRDX5, PRELID2, PRF1, PRKAR2B, PRKCB, PRKCZ, PRKD1,
PROS1, PRPF38A, PRSS23, PSMA4, PSMB11, PSORS1C2, PTBP3, PTGES, PTGR3, PTK2B, PTN, PTP4A2, PTPN1, PTPN5, PTPRC, PTPRJ, PURB, PVRIG, R3HDM4, RAB11FIP2, RAB12, RAB5C, RAD50, RALY, RAMP1,
RASD2, RASGRP1, RASL10A, RB1, RBCK1, RBFOX1, RBFOX3, RBM18, RBM7, RBP1, RC3H2, RCAN1, RCSD1, RCVRN, RELA, RELB, RGS12, RGS4, RGS7BP, RGS9, RHBDF1, RIGI, RIPK2, RLBP1, RLN3,
RNASE10, RNASE13, RNF149, RNF213, RNF4, RNF44, ROCK2, ROPN1, RPL15, RPL27A, RPL7, RPS6KA3, RRAGD, RRAS2, RRP8, RRP9, RTL3, RYK, S100A1, S100A11, S100A13, S100A16, S100A6, S1PR3, S1PR4,
SACK1G, SAMD13, SAXO5, SBDS, SBNO1, SBNO2, SCARB1, SCGB3A1, SCIMP, SCN4B, SDHAF2, SELENOF, SELENOT, SEMA5B, SENP2, SEPTIN11, SERHL2, SERINC4, SERP1, SERPING1, SERTAD1, SERTAD2, SERTAD4, SFTPC, SGCB,
SH2D4B, SH3BP4, SH3RF2, SHISA5, SINHCAF, SKIL, SLC13A3, SLC15A1, SLC17A7, SLC24A4, SLC30A1, SLC30A4, SLC34A2, SLC38A3, SLC41A1, SLC44A2, SLC7A2, SMIM3, SMIM38, SMIM41, SMIM7, SMPD3, SMPDL3A, SNAI3, SNN,
SNORC, SNTB2, SNX31, SOX1, SOX11, SPATA19, SPEG, SPESP1, SPMAP2L, SPO11, SPRY2, ST14, STAC3, STARD10, STARD8, STAT2, STAT3, STAT6, STEAP4, STK32C, STK40, STRIP2, STRN, SUCNR1, SULF1,
SUN2, SUSD6, SYNCRIP, SYNGR4, SYNPO, SYT12, SYT6, TAC1, TACR2, TAF13, TAFA2, TAGLN2, TAMALIN, TAX1BP3, TBC1D20, TBL1XR1, TBX20, TCEAL8, TCF7, TCHH, TDG, TDRD7, TEAD4, TEC, TESC,
TEX13B, TEX14, TFAP2D, TFCP2L1, TGFA, TGM1, THEM5, TIAM1, TICAM1, TIFA, TLCD4, TLK1, TLR2, TLR3, TMCC1, TMEM120B, TMEM176A, TMEM176B, TMEM190, TMEM198, TMEM41A, TMEM44, TMEM70, TMOD1, TMPRSS3,
TMPRSS4, TNFAIP2, TNFRSF11B, TNFRSF14, TNFRSF1A, TNFRSF4, TNFRSF8, TNFSF14, TNNI3, TNNI3K, TNNT1, TOMT, TOR3A, TOR4A, TP53INP2, TPM1, TPP1, TRAF4, TREX1, TRIB1, TRIM25, TRIM47, TRIM63, TRIP6, TRPS1,
TRPV1, TSGA10IP, TSHZ1, TSPAN4, TSPO, TSSK4, TST, TTLL10, TULP2, TUT7, TWSG1, UBALD2, UBE2E3, UBE2G2, UBE2J2, UBE3B, UBL3, UBR7, ULBP1, UNC119B, UNC13D, USF3, USP2, USP28, USP53,
VCAM1, VHL, VIM, VMA21, VPS36, VPS37B, VRTN, WBP1L, WBP2NL, WDR26, WDR88, WIPF3, WNT8B, WWC1, WWTR1, XKR5, YBX1, YIPF1, YIPF6, YPEL2, YTHDF1, ZBTB18, ZBTB35, ZCCHC10, ZDHHC14,
ZDHHC18, ZFAND6, ZFP3, ZFYVE28, ZNF148, ZNF180, ZNF703, ZNFX1, ZSWIM6

Study: GSE218580
Link: https://rummageo.com/term-search?q=GSE218580
